RUFY1
Homo sapiens, CM4AI KOLF21J CRISPRi Gene Perturbation Atlas, Harmonizome

Up-regulated genes (256):
ACHE ADAMTS9 ADH1A ADRB1 AGBL1 AGBL4 ALDH16A1 ALDOB ANKRD37 ANPEP APLN APOB ARF3 ARSD ARSI ART4 ATOH7 B3GNT8 BGLAP BHMT BLTP3B BTN3A3 C13orf46 C16orf54 C22orf15
C2CD4D C5AR1 C5orf58 C9orf40 CCDC13 CDHR2 CDIN1 CDRT15L2 CENPV CETN3 CFAP47 CHADL CHMP6 CHRND CHST15 CIITA CIMIP2A CITED1 CLDN14 CLUL1 CMTM2 CNTN3 COL20A1 COL24A1 COX11
COX7A1 CPA3 CPHXL2 CPO CRYBB2 CRYGN CXCL2 CXCL5 CXXC5 CYP3A43 CYP4A22 DCLK2 DCST2 DDX4 DDX53 DIRAS2 DNAH8 DRC12 DRP2 DUSP15 EDAR EIF5A ELAVL4 EMC8 EMC9
ENPP4 ERAS ETV6 FAM131C FAM180B FAM209A FAM228A FAM43A FBP1 FRMPD2 FZD9 GABRA6 GALNTL5 GBP3 GDPD3 GFI1B GGTA1 GJA9 GJB5 GLRA3 GLRB GLYCTK GNAT2 GP1BA GPR26
GREM1 H2AC13 H4C12 HCN3 HLA-DMB HNF1A HPS6 HRG HSD17B13 HSDL2 HSPB6 IDO2 IFT70B IGFL4 IL1A IL2RB ITIH4 ITK JAML KCNMB1 KCNRG KIAA1755 KRT72 LAMTOR4 LCA5
LCN15 LGALS9 LHX6 LOC107986837 LOC112694756 LOC122526780 LOC124901449 LRP2 LRRK2 MAEL MEP1B MIA MISP MKRN3 MLANA MPIG6B MROH8 MSRB3 MUSTN1 MYO16 MYO3A NAGPA NBAS NDNF NFILZ
NID2 NIPSNAP2 NLRC3 NOD2 NXPH3 ODAPH OR52N2 PCDHB9 PHYHIPL PLCH2 PNPLA1 PODN POU6F2 PRCP PRICKLE2 PROX2 PTH1R PTK6 PUS10 PUSL1 QPCTL RABEPK RABGGTA RAG1 RFX6
RGPD5 RHCE RHOJ RHOQ RIMOC1 RPRD1B RSPH1 RTBDN RUMY3 SEC11C SENP1 SERF1B SERPINA10 SERPINB8 SF3B1 SFN SH2D7 SIKE1 SIM2 SLC10A4 SLC22A8 SLC23A3 SLC2A5 SLC35H1 SLC39A5
SLC45A2 SLC5A4 SLC5A9 SMTNL2 SPDYC SPINT4 SPN SPRR2F SSTR5 STAB1 STBD1 STK17B SUPT20HL1 SYNGAP1 TCF21 TEX11 TGFB2 THAP11 THSD8 TMC2 TMEM184A TMEM215 TMEM225B TMEM276-ZFTRAF1 TMPRSS3
TNNI1 TNS4 TOMM40L TRIM27 TRIM7 TRIM73 TRIP12 TRMO TRPV2 TWIST1 UBAP2L UCHL1 UCP3 UPK3B UPK3BL2 USP46 VSTM1 VWA7 WDR48 WFDC9 WNT3A ZAR1L ZC3H11C ZFP92 ZGLP1
ZNF230 ZNF292 ZNF365 ZNF536 ZNF563 ZNF703
